# Non-Follicular Hiv Lymph Nodes GSE78522 1

Organism: Homo sapiens
Source: Enrichr library RNAseq Automatic GEO Signatures Human
Set type: genes differentially expressed between conditions of a GEO RNA-seq study

Up-regulated or higher (250):
ERO1A, NUP62, CBX6, VAT1, LRP8, ELK1, MXI1, FTL, RIOX1, NKAPD1, SLCO4A1, LRRC8D, CERS4, RP11-465B22.3, RELA, ERBB3, CH17-472G23.4, PRNP, SETD7, GTF3C4, PLPBP, MEGF6, ENO2, TPRG1L, TBL1X,
WDR54, PPP1R14B, PERM1, NCOA5, ZNF768, PGM1, BATF3, KIF5C, EIF1AX, MTCO1P12, IMPDH2, ZNF267, PPTC7, PRMT2IP, ADM5, MCRIP2, ZNF664, YJEFN3, RRAS, GRAMD1C, UGCG, ZBTB2, MTHFD1L, FASTKD5, TSPAN9,
EIF1AD, ACTR1B, CHPF, MBOAT7, SLC35F2, TNFRSF13C, RIPOR1, TCAF2, PHF10, AKT1S1, F8A1, TTLL12, HCFC1R1, CCDC86, ANO8, GOLGA2P7, TFE3, GBP2, MRPS6, PPFIA4, RP5-862P8.2, POU2F2, LPAR2, KDM5B, WARS1,
YPEL2, NECTIN1, ZNF281, PPARA, MIF, VASH1, CAST, PLP2, RBMXL1, CYTH2, SBNO2, PEX6, HBB, PPP1R13L, TMEM147, ZDHHC9, GRK5, PLEKHN1, VPS35, CA11, FTH1P2, LUZP1, CBX7, RELB, UNC45A,
VEGFA, CTSB, FAM131B, CTD-3092A11.3, AK1, MGAT1, ARL2BP, TLCD3A, LMNTD2, SEPHS2, ANKH, GOLGA2P10, EGLN1, DUSP14, UPP1, IMPDH1, HPS6, RAD23A, TMEM245, SOS2, RANGAP1, CCDC74A, PCBP1, SLC26A6, TMSB4XP4,
ANKRD12, VDR, PDE4DIP, PINK1, SLC50A1, PLEKHO1, PA2G4, SYNE2, ELFN2, MUC20P1, CD151, PGM2L1, ENO1, LRRC2, ANXA7, CHTF8, UBQLN4, ST6GALNAC6, ALDOC, AARS1, S100A11, RRBP1, PMEPA1, DUSP16, VLDLR,
PRDM15, NFE2L1, DKK3, FAAH2, ABTB2, SH3PXD2A, PFKFB3, HDAC3, NCS1, FURIN, KIF3A, TBC1D17, TGIF1, ZNF704, MAMDC4, LDLRAD4, ZDHHC16, CERK, HIF1A, ITGA1, PRXL2B, CEP170B, NAGS, DDI2, TKT,
GALNT2, TIAM1, ENTREP3, MAGED2, MED16, PAOX, PLXNB1, C1DP1, PCYOX1, PTPRF, SULT1A3, KRAS, CSTB, PLXNA1, KIAA0513, SLC25A29, PFKFB4, PITPNC1, GAB2, MGAT5B, DAG1, AVIL, CXCL8, VEZF1, UNC119,
SEPTIN6, ZNF264, P4HA1, AGRN, PIP5KL1, DEAF1, RP11-61L23.2, DUSP3, PLEKHA8, SLC3A2, MAP1S, RAB5B, ZC3H12D, RALA, ARAP3, BICDL1, CRTC2, NHSL3, CAMK2N1, RAB11FIP5, UBTD1, THAP11, BNIP3L, SMOX, ZFHX2,
MAFG, CCDC74B, TPP1, LLNLF-173C4.2, CALCOCO1, FHOD1, SLC5A3, HPCAL1, MYO1D, BAG5, SQSTM1, UBE2Q1, PFKP, VEGFB, TAB2, RDH11, ZNF395, MTSS2, SREBF2, YPEL4, NBL1, MAP7D2, TBC1D22A, LGALS8, CRB2

Down-regulated or lower (250):
ABCG1, AC011330.5, AC145212.2, ACTB, ACTG1, ACTR3, ADNP2, AGAP10P, AMD1, AMZ2P2, ANKRD20A3P, ANKRD44, ANKRD7, AP4B1, APOBR, AREL1, ARFRP1, ARHGDIB, ARHGEF34P, ARSA, ARSG, ATAD1, ATP10D, BBIP1, BCORP1,
BRD10, BTG1, BTG2, C2CD3, CALM1, CAMK2D, CARD11, CASKP1, CCNH, CCNL1, CD69, CD8B2, CDC16, CH507-42P11.8, CHDH, CIP2A, CITED2, CLDN11, CLEC12A, CLK1, CNN2, COG5, COL6A3, CORO1A, CORO7,
COX6CP1, CREM, CRPPA, CRYBG1, CSRNP1, CXCR4, CYCS, DDIT3, DDIT4, DDX3Y, DDX43, DENND2D, DHX16, DIAPH1, DLX2, DMTN, DNAJA1, DNAJB1, DUSP1, DUSP2, DYNC1LI2, DYNLT1, ECD, EGR1, EIF1AY,
EIF4A1, EIF4A3, ERCC5, EWSR1, FAM221B, FAM53C, FANCD2, FBXW7, FKBP5, FOS, FOSB, FOSL2, FUS, G2E3, GADD45B, GCM1, GLA, GPD1L, GPNMB, GPR18, GRK6, GTF3C3, H2BC18, H3C1, HCST,
HNRNPH1, HSPD1, HSPH1, ID2, IER2, IL21R, ISG20L2, ITPRIP, IVNS1ABP, JUN, JUNB, JUND, KDM5A, KDM5D, KLF2, LEKR1, LPP, LRRC37A2, LRRC74B, M6PR, MACROH2A1, MASTL, MFSD6, MLF1, MS4A6A,
MTMR1, MYL12A, MYLIP, NDEL1, NET1, NFAM1, NFKBID, NFKBIZ, NHLRC2, NIN, NLGN4Y, NPEPL1, NR4A1, NR4A2, NR4A3, NSMCE3, P2RX7, PDLIM2, PLCB2, PLK3, POGLUT3, PPP1R21, PRKD2, PRKY, PRPF38B,
PRR5, PTGDS, PTP4A1, PTPN6, RAB37, RAB8B, RAP1B, RAP1GAP2, RASA2, RASGEF1B, RBKS, RBM3, RBMX, RCBTB2, REL, RGL4, RHOH, RINT1, RNF125, RNF139, RNF222, RP1-34B20.21, RP11-381E24.1, RP11-437B10.1, RP11-473O4.1,
RP11-488L18.4, RP11-497H16.5, RP11-576C2.1, RP11-705C15.2, RPS16P5, RPS4Y1, RRN3P1, RSRC2, RTTN, SCML4, SDCBP, SELENOI, SENP6, SEPTIN1, SFPQ, SH3BP2, SIRPG, SLC20A1, SLC25A12, SLC25A45, SLC2A3, SLC6A14, SOAT2, SPRY3, SRSF3,
SUCLG2, SUSD1, SYNRG, TAGAP, TBC1D31, TBCEL, TFDP1, TGFBR1, TIPARP, TLCD2, TMC8, TMEM175, TMSB4Y, TNFAIP8, TPM4, TRA2B, TRAJ9, TRIM33, TRMO, TSC22D3, TTC13, TTC16, TTN, TUBA4A, TUBA4B,
TXLNGY, UCP2, UHRF1, ULBP2, UNC45B, UPK3BL1, USP16, USP4, USP40, USP9Y, UTY, UVSSA, VPS37B, VPS9D1, VSIR, WDR1, WIPI1, YES1, YPEL5, ZFY, ZMYND8, ZNF114, ZNF331, ZNF462, ZNF518A

Study: GSE78522
